Organism: Homo sapiens
Source: Harmonizome dataset LINCS L1000 CMAP Signatures of Differentially Expressed Genes for Small Molecules
Set type: small molecule perturbation
Association: gene-small molecule associations by differential expression of gene following small molecule perturbation
Measurement: gene expression by L1000 assay

Increased expression (66):
- 1060P11.3
- ACKR3 (atypical chemokine receptor 3)
- ADA2 (adenosine deaminase 2)
- AKR1C1 (aldo-keto reductase family 1 member C1)
- AKR1C2 (aldo-keto reductase family 1 member C2)
- AKR1C3 (aldo-keto reductase family 1 member C3)
- ARG2 (arginase 2)
- CAV1 (caveolin 1)
- CD24 (CD24 molecule)
- CD74 (CD74 molecule)
- CDKN1B (cyclin dependent kinase inhibitor 1B)
- CEMIP (cell migration inducing hyaluronidase 1)
- CES1 (carboxylesterase 1)
- COL15A1 (collagen type XV alpha 1 chain)
- COL4A1 (collagen type IV alpha 1 chain)
- COLEC12 (collectin subfamily member 12)
- CRABP2 (cellular retinoic acid binding protein 2)
- CXCR4 (C-X-C motif chemokine receptor 4)
- DDC (dopa decarboxylase)
- DKK3 (dickkopf Wnt signaling pathway inhibitor 3)
- DNAJB9 (DnaJ heat shock protein family (Hsp40) member B9)
- FOLR1 (folate receptor alpha)
- FZD7 (frizzled class receptor 7)
- G0S2 (G0/G1 switch 2)
- GLRX (glutaredoxin)
- GPX3 (glutathione peroxidase 3)
- GRB10 (growth factor receptor bound protein 10)
- GUSBP3 (GUSB pseudogene 3)
- H2AC6 (H2A clustered histone 6)
- HBB (hemoglobin subunit beta)
- HERPUD1 (homocysteine inducible ER protein with ubiquitin like domain 1)
- HSP90B1 (heat shock protein 90 beta family member 1)
- IGFBP5 (insulin like growth factor binding protein 5)
- IGHM (immunoglobulin heavy constant mu)
- IGKV4-1 (immunoglobulin kappa variable 4-1)
- IGL (immunoglobulin lambda locus)
- IGLJ3 (immunoglobulin lambda joining 3)
- ITM2A (integral membrane protein 2A)
- IVNS1ABP (influenza virus NS1A binding protein)
- KCNH2 (potassium voltage-gated channel subfamily H member 2)
- L1CAM (L1 cell adhesion molecule)
- LCN2 (lipocalin 2)
- LEF1 (lymphoid enhancer binding factor 1)
- LGALS3BP (galectin 3 binding protein)
- LXN (latexin)
- MAF (MAF bZIP transcription factor)
- MEIS1 (Meis homeobox 1)
- NEFH (neurofilament heavy chain)
- NIBAN1 (niban apoptosis regulator 1)
- NT5E (5'-nucleotidase ecto)
- OLFM4 (olfactomedin 4)
- OXCT1 (3-oxoacid CoA-transferase 1)
- PFKM (phosphofructokinase, muscle)
- PHLDA1 (pleckstrin homology like domain family A member 1)
- PLVAP (plasmalemma vesicle associated protein)
- PRR15L (proline rich 15 like)
- RGCC (regulator of cell cycle)
- SCPEP1 (serine carboxypeptidase 1)
- SEMA3C (semaphorin 3C)
- SLC2A3 (solute carrier family 2 member 3)
- ST6GAL1 (ST6 beta-galactoside alpha-2,6-sialyltransferase 1)
- STEAP1 (STEAP family member 1)
- SVIL (supervillin)
- TMEM158 (transmembrane protein 158)
- TPD52 (tumor protein D52)
- TRIB2 (tribbles pseudokinase 2)

Decreased expression (13):
CORO1B, FOSL1, KDM2A, MGLL, MTCL1, MYRF, POLD4, PPP1CA, PXMP2, TLCD3A, TMEM134, TOR1A, UBE2E3

Set: BRD-K20000640_-666_HEPG2_6.0_h_10.0_um
